BRD-K92571446_WZ-3105_MDAMB231_24_h_0.12_um
Homo sapiens, Harmonizome dataset LINCS L1000 CMAP Signatures of Differentially Expressed Genes for Small Molecules

Set type: small molecule perturbation
Association: gene-small molecule associations by differential expression of gene following small molecule perturbation
Measurement: gene expression by L1000 assay

Increased expression (101):
- 1060P11.3
- ACKR1 (atypical chemokine receptor 1 (Duffy blood group))
- ADAMTS1 (ADAM metallopeptidase with thrombospondin type 1 motif 1)
- ADH1B (alcohol dehydrogenase 1B (class I), beta polypeptide)
- AQP1 (aquaporin 1 (Colton blood group))
- ASRGL1 (asparaginase and isoaspartyl peptidase 1)
- ATMIN (ATM interactor)
- BCL11A (BCL11 transcription factor A)
- BEX4 (brain expressed X-linked 4)
- BLNK (B cell linker)
- BTG2 (BTG anti-proliferation factor 2)
- C4BPA (complement component 4 binding protein alpha)
- CA12 (carbonic anhydrase 12)
- CADM1 (cell adhesion molecule 1)
- CD24 (CD24 molecule)
- CD48 (CD48 molecule)
- CD52 (CD52 molecule)
- CDH1 (cadherin 1)
- CGA (glycoprotein hormones, alpha polypeptide)
- CHI3L1 (chitinase 3 like 1)
- CLDN10 (claudin 10)
- CLIC2 (CLIC family member 2)
- CLU (clusterin)
- COL1A2 (collagen type I alpha 2 chain)
- COL6A3 (collagen type VI alpha 3 chain)
- COLEC12 (collectin subfamily member 12)
- CP (ceruloplasmin)
- CPE (carboxypeptidase E)
- CPVL (carboxypeptidase vitellogenic like)
- CSF2RB (colony stimulating factor 2 receptor subunit beta)
- CSTA (cystatin A)
- CXCL9 (C-X-C motif chemokine ligand 9)
- CYFIP2 (cytoplasmic FMR1 interacting protein 2)
- DAPK1 (death associated protein kinase 1)
- DCN (decorin)
- ELF3 (E74 like ETS transcription factor 3)
- EPCAM (epithelial cell adhesion molecule)
- EPHB6 (EPH receptor B6)
- ERBB4 (erb-b2 receptor tyrosine kinase 4)
- EXPH5 (exophilin 5)
- F13A1 (coagulation factor XIII A chain)
- FAM107A (family with sequence similarity 107 member A)
- FAM117A (family with sequence similarity 117 member A)
- FHL1 (four and a half LIM domains 1)
- FOLR1 (folate receptor alpha)
- GPX3 (glutathione peroxidase 3)
- HCAR3 (hydroxycarboxylic acid receptor 3)
- HIPK1 (homeodomain interacting protein kinase 1)
- HLA-DQA1 (major histocompatibility complex, class II, DQ alpha 1)
- HLA-DQB1 (major histocompatibility complex, class II, DQ beta 1)
- HOXA5 (homeobox A5)
- ID3 (inhibitor of DNA binding 3)
- IDO1 (indoleamine 2,3-dioxygenase 1)
- IER3 (immediate early response 3)
- IGFBP5 (insulin like growth factor binding protein 5)
- IQGAP2 (IQ motif containing GTPase activating protein 2)
- ITM2A (integral membrane protein 2A)
- KCNJ2 (potassium inwardly rectifying channel subfamily J member 2)
- LAMP3 (lysosome associated membrane protein 3)
- LDOC1 (LDOC1 regulator of NFKB signaling)
- MAP7 (microtubule associated protein 7)
- NPR3 (natriuretic peptide receptor 3)
- NSG1 (neuronal vesicle trafficking associated 1)
- NTRK2 (neurotrophic receptor tyrosine kinase 2)
- NTS (neurotensin)
- OPN3 (opsin 3)
- ORAI2 (ORAI calcium release-activated calcium modulator 2)
- PI3 (peptidase inhibitor 3)
- PLA2G2A (phospholipase A2 group IIA)
- PLPPR4 (phospholipid phosphatase related 4)
- PRKAR2B (protein kinase cAMP-dependent type II regulatory subunit beta)
- PRKCB (protein kinase C beta)
- PROS1 (protein S)
- PRSS21 (serine protease 21)
- RARRES2 (retinoic acid receptor responder 2)
- RASGRP1 (RAS guanyl releasing protein 1)
- RBP4 (retinol binding protein 4)
- RUBCNL (rubicon like autophagy enhancer)
- SCNN1A (sodium channel epithelial 1 subunit alpha)
- SEL1L3 (SEL1L family member 3)
- SELL (selectin L)
- SFRP4 (secreted frizzled related protein 4)
- SH3GL3 (SH3 domain containing GRB2 like 3, endophilin A3)
- SH3YL1 (SH3 and SYLF domain containing 1)
- SIRT3 (sirtuin 3)
- SLC15A2 (solute carrier family 15 member 2)
- SLC39A8 (solute carrier family 39 member 8)
- SLC67A1 (solute carrier family 67 member 1)
- SLPI (secretory leukocyte peptidase inhibitor)
- SORL1 (sortilin related receptor 1)
- SOX17 (SRY-box transcription factor 17)
- SOX4 (SRY-box transcription factor 4)
- SPINK2 (serine peptidase inhibitor Kazal type 2)
- TCF4 (transcription factor 4)
- TRBC1 (T cell receptor beta constant 1)
- TSPAN13 (tetraspanin 13)
- TTC39A (tetratricopeptide repeat domain 39A)
- TWIST1 (twist family bHLH transcription factor 1)
- VNN1 (vanin 1)
- VTCN1 (V-set domain containing T cell activation inhibitor 1)
- WFDC2 (WAP four-disulfide core domain 2)

Decreased expression (40):
- CCNB2 (cyclin B2)
- CDC20 (cell division cycle 20)
- CDC42EP3 (CDC42 effector protein 3)
- CENPU (centromere protein U)
- COL13A1 (collagen type XIII alpha 1 chain)
- CSE1L (chromosome segregation 1 like)
- CTBP2 (C-terminal binding protein 2)
- DKK1 (dickkopf Wnt signaling pathway inhibitor 1)
- DNAJB1 (DnaJ heat shock protein family (Hsp40) member B1)
- F3 (coagulation factor III, tissue factor)
- FOSL1 (FOS like 1, AP-1 transcription factor subunit)
- GPX1 (glutathione peroxidase 1)
- IFI16 (interferon gamma inducible protein 16)
- IRS2 (insulin receptor substrate 2)
- JMJD6 (jumonji domain containing 6, arginine demethylase and lysine hydroxylase)
- JPT1 (Jupiter microtubule associated homolog 1)
- KIF20A (kinesin family member 20A)
- KPNB1 (karyopherin subunit beta 1)
- MAP4K4 (mitogen-activated protein kinase kinase kinase kinase 4)
- MICAL2 (microtubule associated monooxygenase, calponin and LIM domain containing 2)
- MID1 (midline 1)
- NPY1R (neuropeptide Y receptor Y1)
- NUP85 (nucleoporin 85)
- PARP2 (poly(ADP-ribose) polymerase 2)
- PCNA (proliferating cell nuclear antigen)
- PDHX (pyruvate dehydrogenase complex component X)
- PLAU (plasminogen activator, urokinase)
- PSMB7 (proteasome 20S subunit beta 7)
- RET (ret proto-oncogene)
- RIN2 (Ras and Rab interactor 2)
- RRM2 (ribonucleotide reductase regulatory subunit M2)
- SLC16A3 (solute carrier family 16 member 3)
- SLC43A3 (solute carrier family 43 member 3)
- SNRPB (small nuclear ribonucleoprotein polypeptides B and B1)
- TACC2 (transforming acidic coiled-coil containing protein 2)
- TIMM9 (translocase of inner mitochondrial membrane 9)
- TPX2 (TPX2 microtubule nucleation factor)
- TUBB4B (tubulin beta 4B class IVb)
- TXLNA (taxilin alpha)
- TXNDC9 (thioredoxin domain containing 9)
